Organism: Homo sapiens
Source: Enrichr library LINCS L1000 Chem Pert
Set type: genes differentially expressed after treatment with a drug or compound
Resource: https://clue.io/

Up-regulated or higher (4):
CEP290, ERC2-IT1, HOMER2, SMNDC1

Down-regulated or lower (1):
AURKA

Set: CPC020 PC3 6H-glyburide-10.0
